Organism: Homo sapiens
Source: Harmonizome dataset LINCS L1000 CMAP CRISPR Knockout Consensus Signatures
Set type: gene perturbation
Association: gene-gene associations by differential expression of gene A following perturbation of gene B
Measurement: gene expression by L1000 assay

Increased expression (249):
HSPB1, SLPI, IKBKE, TM4SF1, KRT5, GPRC5A, DSP, KRT6A, PERP, CXCL2, ID3, KRT14, KRT6B, GJA1, FN1, CXCL10, LCN2, NEBL, CHI3L1, S100A8, ALOX5AP, SERPINB5, RGCC, KRT15, SOX9,
TRIM29, TACSTD2, HTRA1, KRT16, VSIG4, C1QA, IFI27, KRT17, RFTN1, PI3, CD9, EMP1, ETHE1, S100A14, S100A9, SAT1, SIK1, CXCL8, CXADR, S100A7, C3, CHI3L2, LMO3, C1QB, CEMIP,
HSPA1A, CFB, KLK10, AQP3, INHBA, CHPT1, JCHAIN, TGFBI, ISG20, APOC1, ADM, MAP7, MT1G, FXYD3, GPX2, ID1, LTF, FCGBP, CEACAM6, MMP12, S100A2, CD59, HOPX, MRPL40, IRF6,
SERPINB2, NOX1, MBOAT2, FGFBP1, EPB41L4B, ADI1, REEP5, ALCAM, CD163, CNTN1, CA12, MT1X, ATF3, FOLR1, H2BC5, RRAS, FABP5, PTPN7, RGS1, CCN2, ALOX5, ECM1, KLK11, TMEM14A, CRELD2,
CSTA, SPRR1B, ZBED2, CD52, ZNF395, C1S, SPRR1A, PEG10, DEPP1, MT1HL1, PLEK2, TNFSF10, MYO1B, ITGB4, NUPR1, TMEM45A, MAGEA3, INHBB, CD55, H2BC12, IL1RN, PSMF1, BTG3, MBD2, CD3D,
LAMC2, EFNA1, COCH, TAGLN2, RELB, SRD5A1, A2M, BIK, CYP4B1, CHMP5, MT1E, COMMD3, GLUL, PRSS21, ENTPD1, MT1H, IFITM3, AREG, CYBRD1, COMT, SPOCK2, ATP5F1C, CCL20, CYB5A, H1-2,
RTP4, IFIT3, MMP9, COG7, LAMP3, MALL, PTPRCAP, MT1F, LCK, SORT1, SFTPD, HPGDS, UBE2L6, PIGR, PXDC1, GALNT1, ADK, CXCL13, MZB1, PON2, ANOS1, TPSAB1, RHOBTB3, C2, SCEL,
VSNL1, JUP, ACOT9, CALML3, NRCAM, JAG1, HSPA6, NAB1, GADD45A, CTSB, TPD52L1, TSC22D1, LYRM4, AK1, ACOT13, PPP1R3C, SGCE, DSG3, HMGCS2, IFI6, CDX1, PKP1, RHOB, GNAS, PTRH2,
C3AR1, BBOX1, CLTB, NAMPT, TNFRSF12A, SFN, IL1B, CREB3L2, RALA, ABLIM1, PLAUR, FAM107A, JUNB, LBH, MRPS16, SPRING1, TMEM14B, NEDD9, SIRT3, FXYD5, TSG101, YME1L1, KCNN4, GSTO1, STK38L,
STAM, CP, CXCL9, DAD1, CCNB1IP1, ANXA1, ATP6V1F, TSPO, TMEM9B, MAL, EFEMP1, GPNMB, FTH1, CNN3, DYNC1I2, KLF9, KYNU, CRNN, ANKRD28, AUTS2, CIAO2B, TARBP1, STYXL1, SLCO2B1

Decreased expression (250):
HOXC6, EEF1A2, SLC3A1, SFRP1, PRDX2, FBXO11, PDZK1, NPY1R, AKAP7, SACS, ADO, ZBTB18, ALDH1A2, OLFM1, NLGN4X, TFF1, ANPEP, PROM1, MSX1, NTS, ASRGL1, DZIP1, PTGER3, GAS1, CALCA,
NBPF10, RPS4Y1, TGFBR3, ADGRG2, TBC1D9, SMC1A, BEX1, NAP1L3, HELLS, FBXO5, ESR1, RASSF2, PCSK5, IMPA2, INSR, HOXB6, EGR2, GOLGA8A, NAP1L2, LPCAT1, NEFH, HMGN5, TSPYL5, SLC4A4, PRKCB,
CADPS2, HNRNPA1, ISYNA1, SNAP25, PTGIS, CPVL, MPPED2, CDC20, HS3ST1, RASA4, PLAAT3, DNMT1, VCL, G0S2, TMSB15A, TFDP1, OGN, RBM26, GTSE1, CLEC11A, ACAD8, DDX21, GLG1, NR2F2, MYBL1,
LY6E, HOXC10, CRISPLD2, GULP1, MGLL, FGFR1, ENPP2, FADS1, NANOG, HNRNPA2B1, PLA1A, ITGB3, FOXM1, CLGN, SEMA6A, GREB1, KCNJ16, AKAP8, SHCBP1, TMT1A, NAA40, BRD4, DEGS1, LGR4, ITSN1,
MATN2, WASF1, F13A1, DHRS2, NOTCH2NLA, FIS1, CXCL12, SGCG, VPS13C, TAF1A, PRKDC, PROCR, KIF14, CYP26B1, CHRDL1, TSC22D2, ELAC2, PPP1R1A, GRB14, RAD51AP1, PKD2, PLCL2, GSPT2, CBX6, ARG2,
SCUBE2, MSANTD2, GFRA1, PDPK1, CAPN6, SRRM1, NKX2-2, ENPEP, GPX7, PNMA8A, ZEB2, DNMT3B, CNIH3, SLC6A8, FNBP1, GALNT11, VPS28, SALL1, UBA1, ANKRD11, CREBZF, SERPINB9, PBX1, FAM169A, PCNX4,
COL14A1, ZNF516, LIG1, KIF23, EP300, QKI, DAPK1, ARGLU1, AMD1, CXCL6, ICMT, MLXIP, PPARG, PPBP, ETNK1, ACADVL, SOAT1, NELL2, KMT2A, ANXA5, LGALS13, TRPC1, NOVA1, ARID1A, FASN,
ITGA4, MTCL1, EFHD2, IGF2BP3, CXCL14, GYG2, GFOD3P, CALCB, MPHOSPH9, HSF2, ADAMTS3, FRY, INPP4A, KCNE4, FAM120A, PDGFD, NFKBIE, NELL1, CTBP1, RBM4, ZNF423, MSL2, RP2, CHN2, NBEA,
LTBP2, TP53, OSR2, NCAPD3, CTBP2, CDH10, RASGRP2, TXNIP, DDX39A, LIN28A, PTGER4, POGLUT2, RAP1GAP2, FAM149A, BCHE, TIMELESS, B3GALNT1, ADCY9, HOXA10, ZBTB35, TUBGCP3, ZNF468, RET, ZNF268, FAM168A,
IPO5, ARHGAP29, SIDT2, GLDC, SAXO6, PLAT, CITED2, HOXB7, SCAF4, IRX5, USP22, RERE, SNX1, HBB, LMNB1, SPC25, ZNF551, HOXA5, HNRNPM, FLRT3, NDN, LAMP5, BST2, DCPH1, PFAS

Gene set: ABCD3
ATP-binding cassette, sub-family D (ALD), member 3. The protein encoded by this gene is a member of the superfamily of ATP-binding cassette (ABC) transporters. ABC proteins transport various molecules across extra- and intra-cellular membranes. ABC genes are divided into seven distinct subfamilies (ABC1, MDR/TAP, MRP, ALD, OABP, GCN20, White). This protein is a member of the ALD subfamily, which is involved in peroxisomal import of fatty acids and/or fatty acyl-CoAs in the organelle. All known peroxisomal ABC transporters are half transporters which require a partner half transporter molecule to form a functional homodimeric or heterodimeric transporter. This peroxisomal membrane protein likely plays an important role in peroxisome biogenesis. Mutations have been associated with some forms of Zellweger syndrome, a heterogeneous group of peroxisome assembly disorders. Alternative splicing results in multiple transcript variants encoding distinct isoforms. [provided by RefSeq, Jul 2008] (NCBI Entrez Gene Database, 5825)
Link: https://ncbi.nlm.nih.gov/gene/5825
